Organism: Mus musculus
Source: Enrichr library SysMyo Muscle Gene Sets
Set type: genes differentially expressed in disease samples or models against controls
Resource: http://sys-myo.rhcloud.com/

Up-regulated or higher (246):
A530053G22Rik, Abca1, Abcg1, Acaa1b, Acaca, Acer2, Acta1, Acta2, Adgrl4, Adig, Adipoq, Aebp1, Agmo, Agpat2, Ahnak2, AIM1, Akap12, Aldh1a1, Aldh1a7, Amy1, Ankrd13a, Anxa1, Anxa2, Anxa5, Aoc3,
Aox3, Apoc1, Apod, Apold1, Aqp7, Arxes1, Arxes2, Asns, Aspa, B2m, Bdh1, Bgn, Bkgd, Bpifa1, Bpifb1, Bscl2, Btnl9, C1qa, C1qb, C3, Ca3, Ca4, Capg, Casp8, Cbr2,
Ccl6, Ccl8, Ccn5, Cd1d1, Cd24a, Cd300lg, Cd302, Cd38, Cd5l, Cdh22, Cdo1, Cds1, Cebpa, Ces1f, Cfd, Cfp, Chdh, Cib2, Cidea, Cidec, Cilp, Cldn15, Cldn5, Cnn1, Col18a1,
Col8a1, Comp, Crlf2, Csad, Ctss, Ctsz, Cyp2e1, Cyp2f2, Cyp4b1, Dgat1, Dkk3, Dusp6, Ecm1, Ednrb, Efnb1, Ehhadh, Elovl5, Ephx1, Fabp4, Fam43a, Fasn, Fcna, Fhl1, Filip1l, Fmo1,
Fmo3, Fos, G6pdx, Gask1b, Gbp2, Ggta1, Gimap4, Gpd1, Gpd2, Gpihbp1, Gpr160, Gpx1, Gpx3, H2-D1, H2-K1, Hamp, Hmox1, Hp, Hrct1, Hsd17b12, Id2, Idh3b, Ifi27, Ifi27l2a, Ifit2,
Ifitm3, Igfbp2, Igha, Ighg2c, Ighm, Igsf23, Itgbl1, Kctd12, Kctd12b, Klf10, Krt8, Lasp1, Letmd1, Lgals3, Lgals3bp, Lipa, Lpar6, Ltbp2, Ltf, Lum, Ly6a, Lyz2, Fez1, Mgll, Mgst1,
Mlana, Mmp3, Mrap, Mybphl, Myh10, Myl7, Myl9, Mylip, Myot, Nnmt, Nppb, Npr3, Olfm2, Otop1, Pck1, Pcx, Pde3b, Pgd, Phf11d, Pik3r3, Plac8, Plat, Plin2, Plpp1, Pltp,
Ccn3, Rbp7, Postn, Ppm1m, Prg4, Prkar2b, Prxl2a, Psmb8, Pth1r, Pxdc1, Rab5if, Rbp1, Reg3g, Rtn4, S100a6, Scarb1, Scd1, Scd2, Scgb1a1, Scgb3a1, Scgb3a2, Scn4b, Sema3g, Serpina3n, Serpinf1,
Sfrp2, Sfxn1, Spp1, Shisa5, Slamf9, Slc24a3, Slc25a1, Slc27a2, Slc36a2, Slco2b1, Sln, Smad6, Smoc1, Snn, Acat2, Sod3, Sparc, Srebf1, Srgn, Svep1, Tagln, Tdrp, Thbs4, Thrsp, Timp1,
Tkt, Tmcc3, Tmed5, Tmem120a, Tmem163, Tmem245, Tmem45b, Tmem86a, Lcp1, Trappc6a, Tspo, Uba7, Ubd, Ucp1, Ucp2, Ugp2, Vegfd, Vim, Vsig4, Wfdc17, Wfdc2

Set: MGS861 Murine age32wk heart apoE deficient failing rosiglitazone treated v WT GSE28031
Study: GSE28031
